Set: MCF7 QUERCETIN 1ΜM 24H
Species: Homo sapiens
Database: Enrichr library Sciplex Drug Perturbation Signatures 2025
Set type: genes differentially expressed after treatment with a drug or compound
Resource: https://jaspar.elixir.no/

Up-regulated or higher (499):
ABHD12, ABHD2, ABHD3, ACADVL, ACOT13, ACOT7, ACTR2, ADAM10, ADGRG6, ADRM1, AGO2, AGTPBP1, AK8, AKAP8, AKAP8L, ALDH3A2, ALKBH5, ANK3, ANKIB1, ANKRD11, ANKRD28, ANXA3, AP2M1, APEH, APOD,
APP, APRT, ARB2A, ARHGAP5, ARHGDIA, ARID1A, ARPC5, ARSD, ARSG, ASPM, ATF7IP, ATP2C2, ATP5F1B, ATP5MC1, ATP6V1F, ATP9A, ATRNL1, AVL9, B4GALT1, BABAM2, BCAS1, BCAS3, BCCIP, BCL7A, BIRC5,
BLTP2, BMP7, BPTF, BRD10, BRI3BP, BRIP1, BSG, BTBD9, CADM1, CALM1, CALR, CAMSAP1, CAP1, CAPNS1, CBFB, CBX1, CCDC170, CCDC83, CCND1, CCNI, CCNT2, CCNY, CCT4, CD24, CD9,
CDC27, CDK12, CENPB, CENPC, CENPF, CERS6, CERT1, CHD9, CHMP2B, CHMP5, CLASP2, CLDN4, CNOT10, COG4, COMMD1, COX4I1, CPA6, CREBBP, CSDE1, CTCF, CTSA, CTSD, CTSH, CUEDC1, CXXC5,
CYB561, CYBC1, CYP20A1, DBT, DCAF10, DDX10, DHCR24, DHCR7, DHTKD1, DIAPH2, DIDO1, DMTF1, DNAJC7, DNPEP, DPP8, DSTN, DSTYK, EBPL, EIF2AK2, EIF2S2, EIF3M, ELOB, EMC7, ENDOD1, ENO1,
ENTREP1, EPHX1, ERBB3, ESCO1, EXOC6, FAF2, FAM117B, FAM193B, FANCA, FAR1, FAU, FBH1, FBRSL1, FBXO34, FDPS, FGF12, FLNA, FNBP4, FOXA1, FTH1, G3BP1, GALNTL6, GAPDH, GATAD2B, GGA2,
GLCE, GLG1, GNA13, GNA14, GNAS, GNB1, GNB2, GPD1L, GREB1L, GRSF1, GTF2H3, H3-3B, HACD3, HEATR6, HEBP2, HELZ, HIF1A, HIP1, HIPK2, HMG20B, HMGCR, HMMR, HS3ST3A1, HSH2D, HSP90B1,
HSPB1, IDH2, IFI27, IFI6, IFITM3, ILF3, INHBA, INTS2, IQGAP1, IQGAP3, IRF2BPL, IRS1, JPT1, KBTBD2, KHSRP, KIF14, KIF15, KMT2C, KPNA2, KPNA4, KRTAP11-1, LATS2, LDAH, LDLR, LITAF,
LMNB1, LNPEP, LOC102724023, LRBA, LRP10, LRRFIP1, LYPLA1, MACROD2, MAD1L1, MAPT, MAST4, MAZ, MBNL1, MBTD1, MECP2, MFSD8, MGRN1, MICALL2, MKI67, MLEC, MLLT3, MMAB, MORF4L1, MPRIP, MREG,
MRPL13, MRTFA, MTCL2, MTDH, MTIF2, MTSS1, MUC1, MUC16, MUSK, MYH14, MYL6, MZT2A, NAALADL2, NAB2, NCAPG2, NCKAP5, NCOA3, NEBL, NEK4, NGLY1, NHP2, NOL11, NOLC1, NOTCH2, NPM1,
NR2F2, NRIP1, NRP1, NSD3, NSMCE1, NT5C2, NT5C3A, NUCKS1, NUP210, NUP210L, NUP214, OGA, OXR1, PABPC1, PAN3, PATJ, PAWR, PCDH9, PCDHB16, PCYT2, PDCD6IP, PDLIM5, PDLIM7, PDZD2, PERP,
PEX26, PFN1, PGRMC1, PHACTR4, PIAS1, PIK3C2A, PIK3C2B, PIP5K1A, PITPNA, PITPNC1, PKM, PLEKHA8, PLIN3, POLR1A, POTEF, POU2F1, PPDPF, PPFIA1, PPM1D, PPM1E, PPP2R5E, PPP3CA, PRELID1, PRKAR1A, PRKCA,
PRR11, PSMA5, PSMB1, PSMD1, PSMD5, PSMD6, PTBP3, PTMS, PTPRK, RAB11FIP1, RAB2A, RAB6A, RABGAP1L, RACK1, RAD21, RAD23B, RAD51C, RALGAPA2, RANBP2, RBBP5, RBL1, RBM3, RET, RHEB, RHOC,
RHOD, RHPN2, RIGI, RNF115, RNF213, RNF223, RO60, ROBO1, RPL10A, RPL11, RPL12, RPL13A, RPL15, RPL19, RPL28, RPL29, RPL3, RPL30, RPL32, RPL34, RPL35, RPL37A, RPL38, RPL39, RPL4,
RPL6, RPLP0, RPLP1, RPLP2, RPN1, RPN2, RPS11, RPS12, RPS16, RPS17, RPS2, RPS21, RPS27, RPS3, RPS5, RPS6, RPS6KA5, RPS8, RPS9, RPSA, RSL24D1, S100A11, SACK1B, SACS, SAPCD2,
SCD, SCRN1, SEC63, SENP6, SERBP1, SERF2, SERINC5, SETD2, SF1, SGMS1, SH3BP5, SH3KBP1, SIL1, SINHCAF, SIPA1L1, SKA2, SLC1A5, SLC20A2, SLC25A1, SLC25A39, SLC30A5, SMC6, SMG1, SMIM14, SNRPD2,
SNX6, SPAG9, SPG11, SPTBN1, SPTSSB, SRBD1, SREBF2, SRPK2, SRRM2, SRSF4, STAT1, STAT2, STAT3, STAU1, STOM, STX16, STX6, SUCO, TALDO1, TANC2, TBC1D5, TBC1D9, TCF25, TCF7L1, TESK2,
TGFB1, THSD4, TMBIM6, TMEM117, TMEM192, TMEM205, TMEM64, TMPO, TMSB10, TMSB4X, TMX1, TNRC6A, TNRC6B, TOP2A, TPI1, TPM3, TPM4, TPRN, TRAPPC10, TRAPPC2L, TRIM37, TRIP4, TRPS1, TSC22D1, TSEN2,
TTC28, TTC3, TTF2, TUFT1, TXNDC16, TXNIP, UBAP2, UBE2A, UBE2B, UBE2K, UBE4A, UBL4A, UBXN4, UBXN7, UGDH, UNC45A, VAV3, VCL, VGLL4, VKORC1L1, VMP1, VPS45, VPS72, WIPF1, WIPI2,
WSB1, WWC2, WWTR1, XRCC5, YARS1, YME1L1, YWHAE, YWHAZ, ZC3H13, ZDHHC17, ZDHHC20, ZDHHC9, ZFC3H1, ZMIZ1, ZMYND8, ZNF217, ZNF292, ZNF518A, ZNF638, ZNF710, ZNF786, ZNRF1, ZSWIM5, ZXDC

Down-regulated or lower (498):
PDS5A, PARN, DPP9, ARID1B, TUBD1, SOD2, PCMT1, PSMC5, RMND1, UBAP2L, BZW2, TRPM7, COMT, LSM3, TPT1, LARP4B, PACS1, PTPN4, VPS13D, SGCG, PBRM1, RASAL2, MELK, DRAM1, PARD6B,
HAGH, GFRA1, PPCDC, MBD5, CPNE1, GREB1, ZNF37A, RASGRP1, SLC25A43, GLI3, ZNF236, TENT2, WDR73, ARHGEF10L, MAML3, COX6B1, NCOA2, BLZF1, ALCAM, BICRAL, SRRM1, ACSL3, ZFP36L1, RARA, DENND1A,
ERN1, PPM1H, CHD8, DHX32, DTNA, ROCK1, TOP2B, DDX42, FBXO42, MTCH2, PHTF1, PRKCE, CD81, BCAS4, KDM3B, MED27, NFKB1, COA1, RTN4, COG8, TAF15, CPSF2, DNMBP, DLG1, BAZ1B,
CA12, TMEM123, GOLPH3, YLPM1, MDM2, PKIB, SLC2A10, SVIL, CARMIL1, RPS29, EIF3D, FOXK1, ARID4A, TUG1, GNAQ, EIF4G3, EPB41L2, ARL15, CHD4, INPP4B, MYL12B, CELSR1, NOL9, WNK1, RAB14,
DEPTOR, PAPOLA, ATAD2, USP15, ADIPOR2, TPD52L1, DENR, EXOC4, TMED3, GPATCH2L, NR6A1, ORC5, KAT6B, TXNRD1, RPRD1A, HMCN1, INVS, ITSN2, RNLS, XPO5, ZC3H7B, SLC25A29, AQR, ZNF107, PARD3,
ATXN7L1, APPBP2, AREG, SLC7A2, ULK4, DEPDC5, GPATCH8, YAP1, TYW1B, LRP1B, NSA2, SLC25A42, ARFGEF1, CENPP, ASCC3, ATP2A3, EEF2, MTA3, CNBP, FUS, ANKS1B, BMS1, CHSY1, KCNMA1, RUNX1,
EPS15L1, REPS1, RABGAP1, NME1, KCNK5, NUP160, LDLRAD4, RTN4RL1, DIAPH3, R3HDM2, RHOBTB3, ARHGEF28, CANX, IVD, SLC25A3, ALKBH1, RGS6, METAP2, LPCAT1, PLXDC2, PSPC1, MYH9, SLC44A2, MCM7, RBM4,
DDX17, MGAT5, UQCRC1, NRCAM, MPP7, GPRC5A, GTPBP4, MIGA2, BTBD7, CCT3, ZIC1, ESR1, WWC1, DNAJC1, AP1G1, TRAP1, MCU, ARHGAP32, MGMT, CALU, SYTL2, JMJD1C, SETD3, C2CD3, HBS1L,
RAB10, SUMF1, SPPL2A, GOLGA2, VTI1A, ZNF782, TAOK3, POLE2, ARID5B, CC2D1A, TMEM164, REEP3, VIRMA, KLHL5, NUMB, RNASE3, HSPH1, DOCK1, TCOF1, NCOR1, PRTG, GOLGA1, FAM222B, GNGT1, RNF4,
CTBP2, FXYD3, ADNP, STAG2, PTPN3, EXOC6B, MSH6, DLG5, SLC2A13, GTF2F2, SLC9A2, RPS25, FHIT, PRPF3, GPC6, ZNF318, RNF216, MED13, MEF2A, EML1, ARHGEF12, CKAP5, WDR70, NRDC, FGFR1OP2,
KMT2E, PIP4K2A, DGKD, UBTF, PTK2, NSD2, KPNB1, FAM120B, THADA, PPP2R2A, TRA2B, LRCH3, ZC3H15, TRRAP, MIMS1, TRAM1, AHI1, THOC2, DICER1, LONRF2, KRT18, DDTL, MAGI3, SEZ6L2, MIA3,
DCDC2, CAMKMT, SSB, XBP1, CELSR2, GALNT10, ZNF398, EML4, HEXB, IGF1R, PCLO, TANK, RBPMS, IGFBP5, UBL3, RBM39, LUC7L, EEIG1, TFF1, ARMH3, SUGP2, CMC2, CCDC14, UIMC1, ZHX2,
CHD1, PLOD3, DYNC1H1, BMPR2, EPHB4, CCDC47, ICE1, RAD51B, PSEN1, GET3, ACIN1, ZMYM2, ATXN3, EHMT1, CEP78, AK7, ANXA4, PPP1R12A, TMCC1, GATA3, SULF2, TBL1XR1, UGGT2, SND1, SSBP2,
TSPAN15, FASN, ARHGAP10, EPHA4, MON2, TRIP11, WWC3, GLYR1, FAM193A, RNF130, ZNF148, TEAD1, ITFG1, PTRH2, PTEN, H2AC6, GDI2, COPB1, DDB2, RALGPS1, MAP3K20, CLASP1, ELP2, PTGES3, ACVR1,
ATRX, GPBP1, RMND5B, USP48, RANBP17, LLGL2, MROH1, ELOF1, MALRD1, MYBL1, SCAF8, UGCG, KIF21A, FAM234A, SCD5, TAF7, KCTD3, TRIM24, DOCK5, SMIM44, TMTC2, DMXL1, USP14, PSMA3, PRKDC,
ATP5MG, MTMR4, CALCR, MACF1, CEP350, KANSL1, PSME1, EXD3, KRT19, ABL1, MRPL36, UVRAG, DHX9, JUP, CUX1, CLIC1, EIPR1, USP34, AARS1, FBXW7, TENM3, CMSS1, SCRIB, CUL5, SIK3,
DYM, UBR5, MIB1, MCCC2, ENSA, PACS2, CAMSAP2, ARHGAP24, TOP6BL, MAL2, GRHL2, SEC11A, HSPA4, HNRNPU, MYO5C, QKI, EPB41L1, EMP2, MAN2A1, NRG3, NANS, RNASET2, ANKS1A, AGAP1, SSR2,
TAF2, CACNG4, RYK, FRYL, SEL1L, USP32, ABCC5, GSK3B, FARS2, RTN3, PRRC2B, NLK, GALNS, NUP98, MAP4K5, PCCA, NPEPPS, GSE1, MAPK8, RASSF8, PIK3CB, ZMYND11, ZFAND3, NUDC, RPS6KB1,
KANSL1L, DCAF7, TTF1, DDAH1, RBPJ, ZBTB11, PLOD2, MAP3K9, RSL1D1, BTRC, DOP1B, EVL, RC3H1, SMARCC2, RERE, SHLD2, SYTL4, BIRC6, METTL15, SLC9A1, CTNND2, USP37, NCKAP1, ACTN4, AGO3,
TMPRSS4, MPHOSPH9, TPBG, NAA50, CLPX, SUCLG2, SLC19A2, CFAP44, ADAMTS19, AP2A1, SYPL1, EIF3E, MTOR, MBD4, SRGAP1, OSGIN2, PSMG2, GTF3C1, KDM5B, MYO1D, RAPGEF1, EPN2, KRT8
